# proxyphylline-5993

Organism: Homo sapiens
Source: Harmonizome dataset CMAP Signatures of Differentially Expressed Genes for Small Molecules
Set type: small molecule perturbation
Association: gene-small molecule associations by differential expression of gene following small molecule perturbation
Measurement: gene expression by microarray

Increased expression (97):
MYL4 GRB10 SEMA6A CAMK1 SRCAP GH1 TAS2R10 PPP2R2B POPDC3 TRIM21 PDGFD PIP RPH3A FSCN3 MINK1 KCNJ3 ANK2 SNCA SLC7A10 PCDH17 NEURL1 EMID1 CCKAR TUBA4B CREBBP
VAMP2 LINC00260 KLRB1 FGF1 FXYD2 SATB2 GRK2 ZNF609 HERC4 MBTD1 EPAS1 GRIK5 ATP1A3 CACNB2 SLC11A1 TLE6 EIF4EBP2 VPS13B SUGP1 KRT17 KLF13 NR4A2 CSHL1 F2RL2 SLPI
TPMT KCNJ15 SCN11A PAK4 TSC22D2 CACNA2D2 KIF1C CCNJL OSBPL10 SFTPD CLCF1 DSC2 INKA2 TNPO2 CEP162 TNFAIP3 SIGLEC6 WNT6 SEMA6D IGLJ3 ITM2C COA1 ZSWIM1 SKP2 LLPH
RASSF9 HBEGF UBE2D4 TADA2A GK2 CA5BP1 LAPTM5 ESR1 DDX28 TRIO ZFP64 PDE3B RPGRIP1L CYP2C9 MAPK8 TCEAL2 SCAF4 PBXIP1 LINC00597 LAT2 ZSCAN2 RUNX1

Decreased expression (98):
- ABTB2 (ankyrin repeat and BTB domain containing 2)
- AEN (apoptosis enhancing nuclease)
- AKT2 (AKT serine/threonine kinase 2)
- ALPK1 (alpha kinase 1)
- ALS2CL (ALS2 C-terminal like)
- APBB3 (amyloid beta precursor protein binding family B member 3)
- ARHGDIB (Rho GDP dissociation inhibitor beta)
- ARHGEF10L (Rho guanine nucleotide exchange factor 10 like)
- ASPSCR1 (ASPSCR1 tether for SLC2A4, UBX domain containing)
- ATAD5 (ATPase family AAA domain containing 5)
- ATG16L1 (autophagy related 16 like 1)
- ATP8B2 (ATPase phospholipid transporting 8B2)
- BMERB1 (bMERB domain containing 1)
- C5AR2 (complement C5a receptor 2)
- C6orf47 (chromosome 6 open reading frame 47)
- CDON (cell adhesion associated, oncogene regulated)
- CISH (cytokine inducible SH2 containing protein)
- CLN6 (CLN6 transmembrane ER protein)
- CNNM4 (cyclin and CBS domain divalent metal cation transport mediator 4)
- CTC1 (CST telomere replication complex component 1)
- CYP2W1 (cytochrome P450 family 2 subfamily W member 1)
- DRD1 (dopamine receptor D1)
- EFNA3 (ephrin A3)
- EIF5A2 (eukaryotic translation initiation factor 5A2)
- ENTPD7 (ectonucleoside triphosphate diphosphohydrolase 7)
- ERN2 (endoplasmic reticulum to nucleus signaling 2)
- EVPL (envoplakin)
- FADS2 (fatty acid desaturase 2)
- FKBP10 (FKBP prolyl isomerase 10)
- FRK (fyn related Src family tyrosine kinase)
- FUT1 (fucosyltransferase 1 (H blood group))
- GAREM1 (GRB2 associated regulator of MAPK1 subtype 1)
- GARRE1 (granule associated Rac and RHOG effector 1)
- GBP2 (guanylate binding protein 2)
- GDAP2 (ganglioside induced differentiation associated protein 2)
- GMPPA (GDP-mannose pyrophosphorylase A)
- HERC6 (HECT and RLD domain containing E3 ubiquitin protein ligase family member 6)
- HYI (hydroxypyruvate isomerase (putative))
- IDI2-AS1 (IDI2 antisense RNA 1)
- IFT140 (intraflagellar transport 140)
- IQSEC2 (IQ motif and Sec7 domain ArfGEF 2)
- IRF9 (interferon regulatory factor 9)
- KCNF1 (potassium voltage-gated channel modifier subfamily F member 1)
- LIN7B (lin-7 cell polarity scaffold B)
- LPXN (leupaxin)
- MCOLN3 (mucolipin TRP cation channel 3)
- MRNIP (MRN complex interacting protein)
- MRPL2 (mitochondrial ribosomal protein L2)
- MRPL52 (mitochondrial ribosomal protein L52)
- MVD (mevalonate diphosphate decarboxylase)
- MVP (major vault protein)
- NEK11 (NIMA related kinase 11)
- NLRX1 (NLR family member X1)
- NOCT (nocturnin)
- PAQR6 (progestin and adipoQ receptor family member 6)
- PDE12 (phosphodiesterase 12)
- PDE8B (phosphodiesterase 8B)
- PHLPP1 (PH domain and leucine rich repeat protein phosphatase 1)
- PIGL (phosphatidylinositol glycan anchor biosynthesis class L)
- PLD2 (phospholipase D2)
- PLD3 (phospholipase D family member 3)
- POLH (DNA polymerase eta)
- POM121 (POM121 transmembrane nucleoporin)
- POMT2 (protein O-mannosyltransferase 2)
- PRODH (proline dehydrogenase 1)
- RCAN3 (regulator of calcineurin 3)
- RECQL4 (RecQ like helicase 4)
- RFXAP (regulatory factor X associated protein)
- RNF43 (ring finger protein 43)
- ROBO1 (roundabout guidance receptor 1)
- RPGR (retinitis pigmentosa GTPase regulator)
- RPRM (reprimo, TP53 dependent G2 arrest mediator homolog)
- RTL10 (retrotransposon Gag like 10)
- SCML2 (Scm polycomb group protein like 2)
- SCN1B (sodium voltage-gated channel beta subunit 1)
- SERGEF (secretion regulating guanine nucleotide exchange factor)
- SOX12 (SRY-box transcription factor 12)
- SPAG4 (sperm associated antigen 4)
- SPINK5 (serine peptidase inhibitor Kazal type 5)
- TAP1 (transporter 1, ATP binding cassette subfamily B member)
- TDRD1 (tudor domain containing 1)
- TH (tyrosine hydroxylase)
- THBS3 (thrombospondin 3)
- TMEM39B (transmembrane protein 39B)
- TNFSF13 (TNF superfamily member 13)
- TNS2 (tensin 2)
- TOM1 (target of myb1 membrane trafficking protein)
- TRPM4 (transient receptor potential cation channel subfamily M member 4)
- USP20 (ubiquitin specific peptidase 20)
- VLDLR (very low density lipoprotein receptor)
- ZBTB48 (zinc finger and BTB domain containing 48)
- ZNF350 (zinc finger protein 350)
- ZNF408 (zinc finger protein 408)
- ZNF492 (zinc finger protein 492)
- ZNF574 (zinc finger protein 574)
- ZNF668 (zinc finger protein 668)
- ZNF747 (zinc finger protein 747)
- ZNF862 (zinc finger protein 862)
